Organism: Homo sapiens
Source: Enrichr library LINCS L1000 Chem Pert
Set type: genes differentially expressed after treatment with a drug or compound
Resource: https://clue.io/

Up-regulated or higher (139):
GINS3 NR4A1 MARS1 TGFB3 NPAS1 ZNF407 BRD3OS DBI PNP AP1S1 CLCNKB ABHD6 NR0B2 TBC1D1 PIN1P1 CPSF4 INTS9 ATP6V0A1 RPAP1 GPALPP1 C1QA HUNK KAZN MYCBP2 MAB21L1
ATXN2L C2CD5 FBXO11 ABCE1 ALDH1L1 CAPRIN1 OAT ACTL7A SRCAP TGFBR2 LOXL2 NR0B1 DTNA CRBN CEP76 HAVCR1 PPP2R5D HNRNPH2 ZWILCH ADCY9 IFI44L NSDHL CNOT8 ZKSCAN4 IGHM
AOX1 GNG5 DECR2 TANK TXNRD1 PRPF18 PKP3 CNOT3 CLEC16A BTF3P11 C1QB POLR2I AGER H2BC4 INO80B TCTN1 IPO7 MRM2 CFLAR MAN2B1 ITSN1 RABEPK GNL3L DNMT1 HUS1
NPR2 SYTL2 GNB5 LAMP2 LOC644450 GAPDH TALDO1 TCP11L1 LCN2 EI24 L1CAM CCDC91 FZD9 FBXO24 OGT ITGA2 ZBTB24 CCKAR KBTBD2 PRNP ATP2B3 PHKA1 CCND2 CD163 NEU2
NOTCH1 GNAI3 APEH TJAP1 ORC1 GRK6 PPP1R14B YME1L1 ADRA1A APBA1 TANC2 LSM14A RBPMS MOG TCF12 BCL7C APMAP FOXM1 KCTD14 PLCE1 NOTCH2 SOS2 KLHL35 ABR IDUA
CHRDL1 IL16 CPD NRP2 NPTN ITGA2B NAXD NCR1 OR10J1 PTPRC KRT4 ITGA4 KCNK5 ABI2

Down-regulated or lower (60):
- ASB4 (ankyrin repeat and SOCS box containing 4)
- ARL3 (ARF like GTPase 3)
- GNA15 (G protein subunit alpha 15)
- BABAM2 (BRISC and BRCA1 A complex member 2)
- GATA3 (GATA binding protein 3)
- CASKIN2 (CASK interacting protein 2)
- ARFRP1 (ARF related protein 1)
- CA14 (carbonic anhydrase 14)
- TXNL4B (thioredoxin like 4B)
- ZZEF1 (zinc finger ZZ-type and EF-hand domain containing 1)
- ATP4A (ATPase H+/K+ transporting subunit alpha)
- GPATCH8 (G-patch domain containing 8)
- ZYX (zyxin)
- WDR83OS (WD repeat domain 83 opposite strand)
- BCAT1 (branched chain amino acid transaminase 1)
- ESRP2 (epithelial splicing regulatory protein 2)
- ERN1 (endoplasmic reticulum to nucleus signaling 1)
- HESX1 (HESX homeobox 1)
- CASP10 (caspase 10)
- FBN1 (fibrillin 1)
- EGFR (epidermal growth factor receptor)
- ARHGAP15 (Rho GTPase activating protein 15)
- EPHB1 (EPH receptor B1)
- UTP25 (UTP25 small subunit processome component)
- TNFRSF4 (TNF receptor superfamily member 4)
- HPCAL4 (hippocalcin like 4)
- FBXO38 (F-box protein 38)
- STX4 (syntaxin 4)
- CBLB (Cbl proto-oncogene B)
- BLOC1S1 (biogenesis of lysosomal organelles complex 1 subunit 1)
- CCDC40 (coiled-coil domain 40 molecular ruler complex subunit)
- B4GALT7 (beta-1,4-galactosyltransferase 7)
- HCN2 (hyperpolarization activated cyclic nucleotide gated potassium and sodium channel 2)
- CHRNA5 (cholinergic receptor nicotinic alpha 5 subunit)
- ACO2 (aconitase 2)
- ATP5MJ (ATP synthase membrane subunit j)
- CCDC33 (coiled-coil domain containing 33)
- DCPS (decapping enzyme, scavenger)
- ZNF287 (zinc finger protein 287)
- ZSCAN12 (zinc finger and SCAN domain containing 12)
- DEPDC5 (DEP domain containing 5, GATOR1 subcomplex subunit)
- GOLGB1 (golgin B1)
- ZNF862 (zinc finger protein 862)
- CAPRIN1 (cell cycle associated protein 1)
- ZSCAN16 (zinc finger and SCAN domain containing 16)
- CSN1S1 (casein alpha s1)
- SOX4 (SRY-box transcription factor 4)
- ACSL5 (acyl-CoA synthetase long chain family member 5)
- TFDP1 (transcription factor Dp-1)
- CACNB1 (calcium voltage-gated channel auxiliary subunit beta 1)
- FOXG1 (forkhead box G1)
- ARMC9 (armadillo repeat containing 9)
- OLFML2B (olfactomedin like 2B)
- ZNF91 (zinc finger protein 91)
- AKR1C1 (aldo-keto reductase family 1 member C1)
- DNAAF2 (dynein axonemal assembly factor 2)
- DCP1A (decapping mRNA 1A)
- ADH7 (alcohol dehydrogenase 7 (class IV), mu or sigma polypeptide)
- ZNF821 (zinc finger protein 821)
- CYP2A6 (cytochrome P450 family 2 subfamily A member 6)

Set: CPC004 HCC515 24H-trimipramine maleate salt-10.0
